Set: BCCIP
Species: Homo sapiens
Database: Harmonizome dataset CM4AI KOLF21J CRISPRi Gene Perturbation Atlas
Description: BRCA2 and CDKN1A interacting protein. This gene product was isolated on the basis of its interaction with BRCA2 and p21 proteins. It is an evolutionarily conserved nuclear protein with multiple interacting domains. The N-terminal half shares moderate homology with regions of calmodulin and M-calpain, suggesting that it may also bind calcium. Functional studies indicate that this protein may be an important cofactor for BRCA2 in tumor suppression, and a modulator of CDK2 kinase activity via p21. This protein has also been implicated in the regulation of BRCA2 and RAD51 nuclear focus formation, double-strand break-induced homologous recombination, and cell cycle progression. Multiple transcript variants encoding different isoforms have been described for this gene. [provided by RefSeq, Jul 2008] (NCBI Entrez Gene Database, 56647)
Set type: gene perturbation
Association: gene-gene perturbation associations by differential expression of gene A following perturbation of gene B
Measurement: gene expression by RNA-seq

Increased expression (247):
PTGER2, LOXHD1, ADAM20, CXCL2, LHX8, GDPD4, TMPRSS15, KLK2, SLC9C2, GC, COL11A2, SERPINI2, EDN1, KLB, RGL4, SP140L, CSP2, STK31, ERICH6, CRIP1, SMIM47, FCN3, KLHDC1, C6orf118, RASGRF1,
TBX15, LRRC8C-DT, HES3, DCAF4L1, BTC, HCRTR1, SERPINA10, DUXB, MS4A4A, ACR, CFHR3, GPR75, TMPRSS11F, ENPP6, PLK5, NAPSA, CHRND, KLRK1, CNTNAP4, SLC23A3, PECAM1, CFAP119, GADL1, AVPR2, FSCN3,
KCNE2, GNRHR, ASB12, LILRB3, UNC13C, TOMM20L, CXorf65, TMEM191B, LYVE1, ARHGAP30, C6orf58, SUSD2, CLCF1, SPMIP4, STYXL2, NECTIN4, GOLGA6L7, GNGT2, OTOS, CXCL13, SPI1, PLN, ZNF221, H3-5, HTD2,
FAM237B, TBC1D3I, WASL-DT, REELD1, GARIN1A, CPLANE2, AJM1, TRARG1, CBLIF, TMEM271, LMNTD1, BDKRB1, ULBP3, FAM178B, AMBP, TNFRSF14, CFAP99, NKX2-5, SCRG1, ELAVL4, FPR1, TLR8, MYH13, RNF113B, IMPG2,
ABCA8, GATA6, PRDM6, HNF1B, IL7R, PGA3, CCR9, APOBEC1, TBX22, CPA2, BOLL, CSPG4, PRSS55, PRSS53, HLA-DOB, ITGB3, DBX2, SLC17A8, LPAR5, DDX4, CD177, DEFB135, SLITRK1, POTEF, OR14A16,
OR11G2, CIDEC, FSHR, STAB1, TRADD, SLC6A17, CLEC4C, CLEC4G, SLC32A1, CAMK2A, CPSF4L, OR2V2, THTPA, EFCAB5, POF1B, CEBPE, TTLL10, APLNR, KCNK4, WNT7B, APOL6, NOS2, ANXA2R, PCDHAC1, LMX1B,
PTPN7, TMPRSS13, PPP1R3A, MMP12, CHST5, LPO, GALNT9, C5orf46, LRRN4, IL32, FOXS1, SLC36A3, SPATA16, SYTL3, CD80, TRPM2, TRPM8, RTN4RL1, GPR142, CHAT, ABCD2, TMEM191C, SERTAD4, FGF22, CLDN1,
NFYC, MT1X, TGFB3, TCTN2, CAPN5, DGKQ, RNF149, TOP2A, HPD, GPRASP1, NPIPB7, GPATCH3, C11orf52, ZNF446, IGFL4, CFAP144, ROCK2, FABP12, SH3GLB1, VWC2, TEX9, LRRC37A2, E2F7, ANO8, GPR171,
C22orf39, CUX1, PFDN1, OVOL1, APCDD1, KCTD21, CDH6, CLCNKA, HADH, ZFC3H1, B4GALNT3, AMH, CMPK2, CX3CL1, SH2D3A, CELSR2, ADSL, ERCC4, ALDOA, FANCD2, CRTC3, PILRA, DGKH, KCP, FAM131B,
TSPAN15, GGNBP2, ARMH3, TXNRD1, MTMR7, SNAPC1, PITPNB, LRRC14, BAIAP2, JADE1, CCNQ, IGSF9B, ATR, TMEM26, RFC4, LRATD2, SDAD1, LAMTOR1, SMU1, MRPL41, RUMY1, MRPL28

Decreased expression (112):
ZNF764 C1QTNF12 COLEC11 CYP2C18 PCDHA11 RUNDC3A RASGRP3 APBB3 WFDC1 ECEL1 PRAM1 GABRA1 ARHGEF15 CYP26A1 MRO NIM1K ARHGAP20 CEL LEP SMPD2 CCDC163 MAPK8IP2 SLC51B CDKL4 ACOT1
TMEM179 RBPJL COL6A6 ADAP1 TMEM150B PFN4 VWC2L SERPIND1 OR3A2 CCDC159 RASL12 NFKB2 ATP1A3 ST13 INO80E MRGPRF CEP192 STRAP NUDC GAL3ST4 SLC67A2 MPHOSPH6 AKR1C1 ELL3 SDCBP2
RDH16 ADCK5 ZNF627 CHIC2 FDX1 WDR33 FAM219B PIGA EFNA3 GSTM4 SVOPL WIF1 PPARGC1A NEIL1 ZBBX WRAP73 CLVS1 OPHN1 HLTF ORC1 NEK4 EIF3L SETBP1 WDR49 EFCAB11
TXNDC9 GTPBP3 SMG7 ZNF202 TXK ADORA1 CHD5 RPA2 NHLH1 GNB4 SEC61A1 BRWD3 HEATR1 MYO5C XRCC4 GPR82 ARHGEF37 POFUT4 PRRG4 ATP8B3 TCF15 SLC35F6 ANKRD13D PES1 ENO4
IRF2BP2 NT5C3A PM20D1 GGCX SCFD1 C2CD3 CALR OSGIN2 KTN1 SRGAP2C SGTB RLIG1
